Organism: Homo sapiens
Source: Harmonizome dataset NIBR DRUG-seq U2OS MoA Box Gene Expression Profiles
Set type: drug perturbation
Association: gene-drug perturbation associations by differential expression of gene following drug perturbation
Measurement: gene expression by RNA-seq

Increased expression (37):
RPS5, RPS15, GNA12, NT5DC2, RPL32, HSD17B10, FAM50A, MYL2, POLR2F, LAMC1, NDUFA3, EIF5AL1, PPP4C, PDXK, PRAF2, TNNI3, NTMT1, PKMYT1, CDC20, RNPEP, COX4I1, RNF145, CCND3, RPS18, PCED1A,
VPS28, RPL37A, RPL15, WASF2, NDUFA13, VAPA, TUFM, TRABD, HAUS8, MICALL2, HGS, COX8A

Decreased expression (89):
BANP, HDHD5, PURB, HMGN3, RPL34, CFAP298, RPL27A, GOLGA7, UBE2Q1, RABGAP1, FHL2, RPL4, HLA-B, RSL24D1, COPB1, ACTG1, PXMP2, TOMM7, CCND2, GART, IFT38, YRDC, STMN1, RPS17, PET117,
RPL12, RPS23, HNRNPDL, RPL27, EMC6, NSA2, COPRS, RHOQ, RPS27A, EIF3L, MAP2K1, MIEN1, CD109, FUBP1, FBXW4, ADI1, ZIM3, TAF7, NDN, LAMTOR5, DBI, NCBP2AS2, APOBEC3B, BCAS2, NANS,
E2F4, MAGEA1, MYC, SLC35E3, TARDBP, NAT10, RPS13, EXT1, LAMB1, ISCA2, ANAPC11, MANEAL, NDUFAF6, SFT2D3, UTP6, COA4, FBXO9, RPS11, RAB7B, TUBA1B, NPM1, TLK2, SSBP1, VARS2, LSM3,
TULP4, TNS2, TM2D3, SUCLG1, YBX1, BTN2A1, RPLP1, COQ5, TXNDC17, YBEY, EDIL3, UBR7, NFKBIA, SRSF2

Gene list: BA-52-FW03_0.01uM
Dose=0.01uM, Adenosine, Adenosine Receptor Agonists targeting ADORA1, ADORA2A, ADORA2B, ADORA3 (Novartis, 60961)
Link: https://pubchem.ncbi.nlm.nih.gov/compound/60961
